Organism: Homo sapiens
Source: Harmonizome dataset Tahoe Therapeutics Tahoe 100M Perturbation Atlas
Set type: drug perturbation
Association: gene-drug perturbation associations by differential expression of gene following drug perturbation
Measurement: gene expression by RNA-seq

Increased expression (100):
- FN1 (fibronectin 1)
- SERPINE1 (serpin family E member 1)
- SPARC (secreted protein acidic and cysteine rich)
- MYH9 (myosin heavy chain 9)
- ATP13A3 (ATPase 13A3)
- HSP90AB1 (heat shock protein 90 alpha family class B member 1)
- PABPC1 (poly(A) binding protein cytoplasmic 1)
- UBR5 (ubiquitin protein ligase E3 component n-recognin 5)
- COL1A2 (collagen type I alpha 2 chain)
- GOLGA4 (golgin A4)
- TM4SF1 (transmembrane 4 L six family member 1)
- HILPDA (hypoxia inducible lipid droplet associated)
- POSTN (periostin)
- TRIO (trio Rho guanine nucleotide exchange factor)
- SPOCK1 (SPARC (osteonectin), cwcv and kazal like domains proteoglycan 1)
- ADM (adrenomedullin)
- ITGA5 (integrin subunit alpha 5)
- VEGFA (vascular endothelial growth factor A)
- SPAG9 (sperm associated antigen 9)
- ADAM17 (ADAM metallopeptidase domain 17)
- ARRDC3 (arrestin domain containing 3)
- KMT2C (lysine methyltransferase 2C)
- COL4A1 (collagen type IV alpha 1 chain)
- KHDRBS3 (KH RNA binding domain containing, signal transduction associated 3)
- DSTN (destrin, actin depolymerizing factor)
- SUCO (SUN domain containing ossification factor)
- HNRNPA1 (heterogeneous nuclear ribonucleoprotein A1)
- MSN (moesin)
- GNAI3 (G protein subunit alpha i3)
- PPP1R15A (protein phosphatase 1 regulatory subunit 15A)
- UBA6 (ubiquitin like modifier activating enzyme 6)
- TMF1 (TATA element modulatory factor 1)
- TFG (trafficking from ER to golgi regulator)
- MATR3 (matrin 3)
- KDM6A (lysine demethylase 6A)
- RAB6A (RAB6A, member RAS oncogene family)
- FXR1 (FMR1 autosomal homolog 1)
- SQLE (squalene epoxidase)
- SETD5 (SET domain containing 5)
- DYRK1A (dual specificity tyrosine phosphorylation regulated kinase 1A)
- EEF2 (eukaryotic translation elongation factor 2)
- PPP2R2A (protein phosphatase 2 regulatory subunit Balpha)
- MBOAT2 (membrane bound glycerophospholipid O-acyltransferase 2)
- MRTFA (myocardin related transcription factor A)
- RBPJ (recombination signal binding protein for immunoglobulin kappa J region)
- NOP58 (NOP58 ribonucleoprotein)
- DDIT4 (DNA damage inducible transcript 4)
- MTSS1 (MTSS I-BAR domain containing 1)
- XPO1 (exportin 1)
- ITGB1 (integrin subunit beta 1)
- DCAF13 (DDB1 and CUL4 associated factor 13)
- P4HA1 (prolyl 4-hydroxylase subunit alpha 1)
- TOP2B (DNA topoisomerase II beta)
- RPL3 (ribosomal protein L3)
- ERRFI1 (ERBB receptor feedback inhibitor 1)
- PCBP2 (poly(rC) binding protein 2)
- NPM1 (nucleophosmin 1)
- HELZ (helicase with zinc finger)
- ELL2 (elongation factor for RNA polymerase II 2)
- RYBP (RING1 and YY1 binding protein)
- ATP2C1 (ATPase secretory pathway Ca2+ transporting 1)
- COPA (coat protein complex I subunit alpha)
- USP3 (ubiquitin specific peptidase 3)
- CHD1 (chromodomain helicase DNA binding protein 1)
- GPBP1 (GC-rich promoter binding protein 1)
- JARID2 (jumonji and AT-rich interaction domain containing 2)
- HNRNPR (heterogeneous nuclear ribonucleoprotein R)
- CD109 (CD109 molecule)
- TAF1D (TATA-box binding protein associated factor, RNA polymerase I subunit D)
- BRD2 (bromodomain containing 2)
- COL6A3 (collagen type VI alpha 3 chain)
- MYL6 (myosin light chain 6)
- BZW1 (basic leucine zipper and W2 domains 1)
- CTNNA1 (catenin alpha 1)
- RIOK3 (RIO kinase 3)
- HSPA9 (heat shock protein family A (Hsp70) member 9)
- SET (SET nuclear proto-oncogene)
- NUP58 (nucleoporin 58)
- SEC31A (SEC31 homolog A, COPII component)
- UAP1 (UDP-N-acetylglucosamine pyrophosphorylase 1)
- DNAJC5 (DnaJ heat shock protein family (Hsp40) member C5)
- LUC7L3 (LUC7 like 3 pre-mRNA splicing factor)
- ZC3H15 (zinc finger CCCH-type containing 15)
- YWHAG (tyrosine 3-monooxygenase/tryptophan 5-monooxygenase activation protein gamma)
- PDE10A (phosphodiesterase 10A)
- HNRNPM (heterogeneous nuclear ribonucleoprotein M)
- NUP153 (nucleoporin 153)
- MYO10 (myosin X)
- APP (amyloid beta precursor protein)
- PDS5B (PDS5 cohesin associated factor B)
- FBXO7 (F-box protein 7)
- RNF145 (ring finger protein 145)
- DIAPH1 (diaphanous related formin 1)
- PACSIN2 (protein kinase C and casein kinase substrate in neurons 2)
- OGA (O-GlcNAcase)
- ANXA5 (annexin A5)
- BNIP3L (BCL2 interacting protein 3 like)
- FNBP1L (formin binding protein 1 like)
- SNX3 (sorting nexin 3)
- AZIN1 (antizyme inhibitor 1)

Decreased expression (100):
- CDH13 (cadherin 13)
- PSD3 (pleckstrin and Sec7 domain containing 3)
- COL1A1 (collagen type I alpha 1 chain)
- GAPDH (glyceraldehyde-3-phosphate dehydrogenase)
- ZBTB20 (zinc finger and BTB domain containing 20)
- EXT1 (exostosin glycosyltransferase 1)
- TMSB10 (thymosin beta 10)
- HSPA5 (heat shock protein family A (Hsp70) member 5)
- VIM (vimentin)
- GBE1 (1,4-alpha-glucan branching enzyme 1)
- ASPH (aspartate beta-hydroxylase)
- DPYD (dihydropyrimidine dehydrogenase)
- NKAIN3 (sodium/potassium transporting ATPase interacting 3)
- RPL35A (ribosomal protein L35a)
- HMGA2 (high mobility group AT-hook 2)
- IER3 (immediate early response 3)
- TGFBI (transforming growth factor beta induced)
- TRPS1 (transcriptional repressor GATA binding 1)
- GLIS3 (GLIS family zinc finger 3)
- CNTN5 (contactin 5)
- LGALS1 (galectin 1)
- DCBLD2 (discoidin, CUB and LCCL domain containing 2)
- FNDC3B (fibronectin type III domain containing 3B)
- TIMP3 (TIMP metallopeptidase inhibitor 3)
- RPS8 (ribosomal protein S8)
- ALCAM (activated leukocyte cell adhesion molecule)
- ATXN1 (ataxin 1)
- IGFBP3 (insulin like growth factor binding protein 3)
- CD44 (CD44 molecule (IN blood group))
- AHNAK (AHNAK nucleoprotein)
- PRELID2 (PRELI domain containing 2)
- RBMS3 (RNA binding motif single stranded interacting protein 3)
- OSMR (oncostatin M receptor)
- PDE4D (phosphodiesterase 4D)
- SEMA5A (semaphorin 5A)
- ACTG1 (actin gamma 1)
- MARCKS (myristoylated alanine rich protein kinase C substrate)
- FTL (ferritin light chain)
- MAGI2 (membrane associated guanylate kinase, WW and PDZ domain containing 2)
- SLC39A14 (solute carrier family 39 member 14)
- HLA-B (major histocompatibility complex, class I, B)
- NALF1 (NALCN channel auxiliary factor 1)
- MAML2 (mastermind like transcriptional coactivator 2)
- PAPPA (pappalysin 1)
- PLOD2 (procollagen-lysine,2-oxoglutarate 5-dioxygenase 2)
- FBN1 (fibrillin 1)
- TPT1 (tumor protein, translationally-controlled 1)
- ZFPM2 (zinc finger protein, FOG family member 2)
- LPP (LIM domain containing preferred translocation partner in lipoma)
- RPL19 (ribosomal protein L19)
- SMYD3 (SET and MYND domain containing 3)
- DST (dystonin)
- RPL8 (ribosomal protein L8)
- CXCL8 (C-X-C motif chemokine ligand 8)
- S100A9 (S100 calcium binding protein A9)
- EXOC4 (exocyst complex component 4)
- RPL34 (ribosomal protein L34)
- GOLGB1 (golgin B1)
- RPL12 (ribosomal protein L12)
- CALD1 (caldesmon 1)
- RPLP1 (ribosomal protein lateral stalk subunit P1)
- FTH1 (ferritin heavy chain 1)
- SUPT3H (SPT3 homolog, SAGA and STAGA complex component)
- IMMP2L (inner mitochondrial membrane peptidase subunit 2)
- RPS19 (ribosomal protein S19)
- BBS9 (Bardet-Biedl syndrome 9)
- EGR1 (early growth response 1)
- WWTR1 (WW domain containing transcription regulator 1)
- SOD2 (superoxide dismutase 2)
- H1-0 (H1.0 linker histone)
- NRP1 (neuropilin 1)
- S100A10 (S100 calcium binding protein A10)
- ENO1 (enolase 1)
- NAMPT (nicotinamide phosphoribosyltransferase)
- PALLD (palladin, cytoskeletal associated protein)
- IFI16 (interferon gamma inducible protein 16)
- RRBP1 (ribosome binding protein 1)
- RPL28 (ribosomal protein L28)
- KCNMA1 (potassium calcium-activated channel subfamily M alpha 1)
- NAV1 (neuron navigator 1)
- CUX1 (cut like homeobox 1)
- EHBP1 (EH domain binding protein 1)
- EBF1 (EBF transcription factor 1)
- EIF4G3 (eukaryotic translation initiation factor 4 gamma 3)
- RPS24 (ribosomal protein S24)
- RPL37A (ribosomal protein L37a)
- LRRFIP1 (LRR binding FLII interacting protein 1)
- RPS20 (ribosomal protein S20)
- SERPINE2 (serpin family E member 2)
- PARP14 (poly(ADP-ribose) polymerase family member 14)
- IL6ST (interleukin 6 cytokine family signal transducer)
- TENM3 (teneurin transmembrane protein 3)
- RPL30 (ribosomal protein L30)
- FOXP1 (forkhead box P1)
- IFI6 (interferon alpha inducible protein 6)
- RPL23 (ribosomal protein L23)
- ANTXR2 (ANTXR cell adhesion molecule 2)
- RPLP0 (ribosomal protein lateral stalk subunit P0)
- GNB1 (G protein subunit beta 1)
- HDAC9 (histone deacetylase 9)

Set: Acetazolamide_HS-578T
Acetazolamide perturbation in HS-578T cell line (Tahoe Therapeutics)
